Frzb KO mouse GSE33656 sample 2486
Mus musculus, Enrichr library Gene Perturbations from GEO

Study: GSE33656
Set type: genes differentially expressed after knockdown, knockout, mutation or overexpression of the named gene
Resource: http://www.ncbi.nlm.nih.gov/geo/

Up-regulated or higher (197):
2700079J08Rik, 2900097C17RIK, 4833417J20Rik, 4921519G19Rik, 5730407I07Rik, 5930427L02Rik, 6820431F20Rik, 9630009C16, 9630050E16Rik, Abca1, Abi3bp, Acaa1b, Ackr2, Adam12, Adamts18, Adgra2, Adgrg2, Agmo, Ahnak2, AI225934, AI956758, Aldh1a3, Alpl, Angptl1, Angptl7,
Ankrd29, Anxa8, Arsi, Aspn, AY512938, B3galnt1, B3gnt9, C1qtnf2, C1qtnf7, Calcr, Calhm5, Capn6, Carmil1, Cbln2, Ccdc3, Cd248, Cdc50b, Cdh13, Cdkn1c, Cgref1, Ch25h, Clec14a, Cmklr2, Col10a1, Col14a1,
Col16a1, Col18a1, Col4a5, Col5a1, Coxfa4l2, Cpeb1, Creb5, Crispld1, Cthrc1, Cyb5r3, Cys1, Dbp, Disp1, Dkk2, Dkk3, Dpt, Dpysl4, Dusp14, Ecm1, Eln, Hlf, Epb41l2, Epha3, Ephx1, Eva1b,
Fam107a, Fam124a, Fam171a2, Fbln2, Fbxl7, Fgl2, Fibin, Flrt2, Fmo2, Fndc1, Folr2, Fzd4, Gem, Gm17455, Gm266, Gpr34, Grem1, Hbegf, Hmcn1, Htra4, Ifit3, Igf2, Igfbp7, Il33, Ildr2,
Itgav, Itgbl1, Itih5, Klra8, Lbhd2, Loxl2, Loxl4, Lrrc15, Lrrn4cl, Lum, Lyve1, Mamdc2, Map1b, Matn1, Matn4, Mbtps1, Megf10, Meox2, Mfap2, Mmp2, Mrgprf, Myrip, Ndnf, Nectin3, Nedd4,
Nnat, Nox4, Nr1d1, Nr1d2, Ntn1, Ntn4, Ogn, Olfml1, Osr2, Parva, Pcdh18, Pcdhb21, Pcdhb9, Pck1, Pcolce, Pcsk6, Pde4d, Per1, Per2, Per3, Phldb2, Piezo2, Pik3ip1, Pla1a, Procr,
Prrx1, Prss35, Ptgfrn, Rbm45, Rgs5, Rgs7bp, Rin2, Rnase4, Rnf182, Rspo2, S100a4, Scara3, Scara5, Sdc2, Sema3a, Sema3c, Sema3d, Sema3e, Serpinb7, Serpine1, Serpinf1, Sfrp1, Slc13a5, Slc6a15, Slitrk6,
Sod3, Sox17, Stk36, Sulf1, Tac1, Tbx18, Tbx4, Tef, Timp2, Timp3, Tmem47, Tnfrsf14, Tnxb, Trhde, Tspan4, Twsg1, Vcan, Vnn1, Vsig4, Wnk4, Zfhx4, Zfp365

Down-regulated or lower (403):
1110002E22Rik, 2210406H18Rik, 2310002L09Rik, 2310065F04Rik, 4930426D05Rik, 4930438A08Rik, 4930512H18Rik, 9530053H05Rik, A730089K16Rik, AB124611, Abca13, Abra, Actc1, Actn2, Actn3, Adamts15, Adamts8, Adgre4, Adss1, Ahsp, AI661323, AI661384, Alas2, Alpk2, Alpk3,
Ampd1, Angpt4, Ankrd1, Ankrd2, Ankrd22, Ankrd23, Apol11b, Apol8, Arhgap20, Asb10, Asb11, Asb2, Asb5, Atp1a2, Atp1b4, Atp8b4, B3galt6, Bank1, BC035044, Bex1, Bex4, Bex6, Birc5, Bmal1, C1qtnf12,
Ca1, Ca14, Ca2, Cacna1s, Cacng1, Cacng6, Camp, Casq1, Casq2, Ccl6, Ccr7, Cd177, Cd19, Cd22, Cd300lb, Cd37, Cd52, Cd53, Cd5l, Cd79a, Cd79b, Cdc25b, Cdc6, Ceacam10, Ces2g,
Chi3l1, Chil3, Chrnb1, Ckm, Ckmt2, Clca1, Cldn13, Clec1b, Clec4d, Clec4e, Cmya5, Cnr2, Coro1a, Cox6a2, Cox7a1, Cox8b, Cpt1b, Csf3r, Csrp3, Cst7, Ctse, Ctsg, Cxcr2, Cxcr4, Cyp4f18,
Cytip, D130062J21Rik, Depdc1a, Depdc1b, Des, Dhrs11, Dhrs7c, Dio2, Diras2, Dmkn, DUSP13, Dusp26, E230029C05Rik, E2f2, E2f8, E330020D12Rik, Ear1, Ear12, Ear3, Ebi3, Eef1a2, Eif1ad8, Elane, Eno3, Epx,
Erdr1x, Ermap, Esco2, F10, F630007L15Rik, Fcgr4, Fcmr, Fcna, Fcnb, Fcrla, Fermt3, Fndc5, Fos, Fosb, Fpr1, Fpr2, Frzb, Fsd2, G0s2, Gata1, Gca, Gfi1, Gfi1b, Gimap7, Gjb6,
Gm10700, Gm20161, GM6453, Gnaz, Gp1ba, Gp5, Gpr65, Greb1, Gypa, H2-Q6, H2-Q7, Hck, Hcls1, Hdc, Hemgn, Hjv, Hk3, Hmgb2, Hrc, Hspa1l, Hspb3, Hspb6, Hspb7, Hsph1, Ifi209,
Ifitm6, Igh-VJ558, Ighg1, Ighv14-2, Igkv15-103, Igkv6-23, Igkv6-25, Igkv8-30, Igkv9-120, Iglc2, Iglc3, Iglv1, Igsf6, Ikzf1, Il1b, Il1rn, Inhca, Ipcef1, Irf8, Itgal, Itgb1bp2, Itgb2l, Jchain, Kbtbd13, Kcnc1,
Kcnc4, Kcng4, Kel, Klf1, Klhl14, Klhl30, Klhl40, Klhl41, Klrc1, Lbx1, Lcn2, Ldb3, Lin28a, Tbx1, Lmcd1, Lmod2, Lmod3, LOC100038947, LOC432459, LOC433053, LOC73899, Ltb, Ltf, Ly6d, Ly75,
Mapt, Mb, Mcemp1, Mcpt8, Me3, Mepe, Mgst2, Mlxipl, Mmp8, Mns1, Mpo, Mpz, Mreg, Mrgpra2a, Ms4a1, Ms4a3, Ms4a4b, Myb, Mybph, Myf6, Myh2, Myh8, Myl2, Myl3, Mylk3,
Myo1f, Myod1, Myom1, Myom2, Myot, Myoz2, Myoz3, Mypn, Naip2, Naip5, Ncf1, Ncf4, Ndrg2, Neu2, Nexn, Nfe2, Nfil3, Niban3, Nkg7, Nmrk2, Npas2, Ear2, Nrap, Ntmt2, Nxpe2,
Oas3, Obscn, Olfm4, Olr1, Osbpl6, Osgin1, Padi4, Paqr9, Pax1, Pdk4, Pdzk1ip1, Perm1, Pfkm, Pgam2, Pglyrp1, Phkg1, Pilra, Pilrb1, Pira2, Plac8, Plbd1, Plcd4, Plet1os, Pm20d2, Popdc3,
Pou2af1, Ppargc1a, Ppbp, Ppp1r15a, Ppp1r27, Ppp1r3c, Pram1, Prdx2, Prg2, Prkag3, Prtn3, Ptpn6, Ptprc, Pygm, Rac2, Rai2, Rbm20, Redrum, Rhag, Rhd, Rnase6, Rpl3l, Rtn2, Rxrg, Ryr1,
Sash3, Scn4b, Sdf2l1, Sel1l3, Sell, Sla, Serpina1a, Sgo2a, Sh3bgr, SIGLEC5, Slamf1, Slc14a1, Slc15a2, Slc15a3, Slc25a37, Slc2a3, Slc35d3, Slc38a5, Slc47a1, Slc6a20a, Slc6a4, Slc7a5, Slfn1, Slfn4, Slfnlnc,
Slpi, Smpx, Smr2, Smtnl1, Snca, Sost, Sowaha, Spib, Spta1, Stab2, Stat4, Stbd1, Stfa2l1, Stx11, Styxl2, Susd1, Synpo, Synpo2l, Sypl2, Tal1, Tceal7, Tlcd3b, Tlr13, Tmcc2, Tmem182,
Tmem40, Tnfrsf13b, Tnfrsf13c, Tnfsf14, Tpm2, Traf3ip3, Trem3, Treml1, Treml2, Treml4, Treml6, Trim10, Trim54, Trim63, Tspan33, Tspo2, Tuba8, Tubb1, Ubd, Ube2c, Ube2l6, Ube2o, Vgll2, Vpreb3, Was,
Xirp1, Xlr3b, Ypel4
